Gene list: 17beta-estradiol_mouse_uterus_GDS1058_ligand:37
Species: Mus musculus
Database: Enrichr library Ligand Perturbations from GEO
Study: GDS1058
Set type: genes differentially expressed after treatment with a ligand
Resource: http://www.ncbi.nlm.nih.gov/geo/

Up-regulated or higher (363):
Bbln Prmt2ip Epb41l4aos A2m Abca1 Abcc3 Acss1 Actn4 Adh1 Ahcyl1 AI506816 Akirin2 Akr1a1 Alcam Aldoa Alox12e Alox15 Alpl Angptl2 Anxa1 Anxa11 Aoc1 Ap3d1 Apoe App
Arf1 Arfgap2 Arfgef1 Arg1 Arpc2 Arpc3 Atp1a1 Atp1b3 Atp5c1-ps Atp6v0b Atp6v0c Atp6v0e Atp6v1a Atp6v1b2 B2m Bcat1 Bhlhe40 Bri3 Brk1 Brox Bsg Btg1 C1qa C1qc C1qtnf3
C3 Capn5 Capns1 Ca12 Ccnl2 Cd14 Cd24a Cd47 Cd9 Cdc42se1 Cdcp1 Cdo1 Ceacam1 Cebpb Cebpd Cfh Cfhr1 Cfi Chchd10 Chd4 Clca1 Cldn4 Cldn7 Clk1 Clptm1
Clu Cndp2 Cnot1 Cnpy2 Cog6 Col6a1 Col6a2 Col7a1 Cox7a2l Cp Cpe Cpt1a Csde1 Csnk1a1 Cstb Ctdsp2 Ctsa Ctsb Ctsd Ctsf Ctsh Ctsl Ctss Cxcl14 Cyb5r4
Cyba Cyfip1 Dazap2 Dcn Ddb1 Ddr1 Ddx5 Dio2 Dlx5 Dnaaf10 Dsp Dstn Dync1h1 Dynlt1a Eef2 Efnb2 Ehmt2 Eif4a2 Elf3 Eln Elovl5 Eno1b Ephx1 Esd Ets2
Ezr F11r F3 Fam20c Fam3d Fasn Fcgbp Foxo3 Fxyd3 G6pdx Gaa Gabarapl1 Gadd45a Gas1 Gas5 Gja1 Gjb2 Glmp Gm11353 GM20341 Ftl1-ps2 Rpl27a-ps4 Gm6570 Gng12 Gng5
Golm1 Grb7 Grn Gsk3a Gsr Gsto1 Gtf2f2 H2-D1 H2-K1 H2-K2 H2-Q7 H6pd Hgfac Hk1 Hsd17b11 Ier3 Ifitm3 Igf2bp2 Igfbp6 Irag1 Itgav Itm2b Jtb Jund Kcnk1
Kdm3a Klf4 Krt19 Krt7 Krt8 Lamb3 Lamc2 Lamp1 Lamp2 Laptm4a Lbp Lcn2 Ldha Lemd2 Lgals3 Lgals3bp Llgl2 Lmo4 Lpp Lrg1 Lrp1 Ltf Ly6e Ly6a Lyz2
Map1lc3b Mbnl1 Med24 Mef2d Mela Mfge8 Mknk2 Mmp11 Mmp14 Mmp7 Msx1 Mt1 Mt2 Muc1 Mxd4 Myadm Myb Myh14 Napsa Nckap1 Ndufs2 Nfkbia Nisch Npc2 Npm1
Ca2 Nrtn Nsa2 Nucb1 Numa1 Ogn Osmr Padi1 Padi2 Pdha1 Pglyrp1 Gpi1 Pigr Pla2g12a Plac8 Plat Plec Plekhb2 Plet1 Plin2 Pnpla2 Ppp1cb Pptc7 Prkab1 Prkcsh
Prnp Prom1 Prr13 Prxl2a Psma3 Psma6 Psmc6 Psmd3 Ptbp3 Ptp4a1 Ptprr Rabac1 Rac1 Ralbp1 Reep5 Rela Rere Rev3l Rhoq Rin2 Rmnd5a Rnase4 Rnaset2a Rnf10 Rnf149
Rnf181 Rnf38 Rpl10 Rpl18 Rpl19 Rpl5 Rps10 Rps15a Rps19 Rps26 Rps27rt Rps7 Rsrp1 Rtn4 S100a11 Sat1 Scd2 Sdhd Sec11a Sec61a1 Serinc3 Serp1 Serping1 Sfrp4 Shisa5
Shroom3 Sidt2 Slc12a2 Slc39a4 Slc3a2 Slc44a1 Slc44a4 Slmap Smad4 Smpdl3a Sox4 Sparcl1 Spint1 Spp1 Sprr1a Sprr2a1 Sprr2b Sprr2d Sprr2e Sprr2f Sprr2g Sprr2i Sprr2j-ps Sqstm1 Sun2
Tacstd2 Tagln Tcf4 Tcn2 Tfcp2l1 Tgif1 Timm23 Timp3 Tmed4 Tmed7 Tmem176a Tmem176b Tmod3 Tmprss2 Tmsb10 Tmsb4x Tnxb Tomm7 Trim25 Trp53inp2 Txnip Ubb Ube2r2 Ugdh Ugt1a10
Uqcrc2 Uqcrh Vamp8 Vmp1 Vps4b Wbp1l Wdr1 Wfdc2 Wls Ybx1 Ypel3 Zfand5 Zfp36l1

Down-regulated or lower (237):
Snd1, Prrx2, Tmpo, Cdkn2c, Papss1, Timm13, Hsp90b1, Bpifb1, Elob, H3f3b, Fto, Hdc, Rad21, Mcm7, Lmna, Armcx2, Sdhb, Apcdd1, Lgals1, Cox7a2, Selenoh, Dynll1, Hbb-b1, Wbp1, Ckap2,
H2ax, Cdkn2d, Rpl28, Fscn1, Hoxd11, Psat1, Ube2s, Rps11, Ect2, Tle5, Stmn1, Snx3, Ly6c1, Arf5, Ndufc1, S100a10, Rpl37, Anp32e, Cox6a1, Anp32b, Dscaml1, Col18a1, Hnrnpa2b1, Tmed9, Crtap,
Acta2, Hadh, Cks1b, Actg2, Pcna, Dek, Impdh2, Maged2, Rps24, Gnb2, Rpsa-ps10, Gstp1, Plk4, Arl2bp, Pomp, Igfbp3, Col1a1, H2az2, Btf3, Hspd1, Pkm, Pimreg, Rraga, Cavin3, Sar1a,
Tuba1c, Slc25a4, Rhoj, Smc4, Nt5dc2, Ckb, Manf, Snrpd2, Fstl1, Clec11a, Rps23, Lmnb1, Fbl, Rpa1, Cd34, Cks2, Ptms, Creb3l1, Ccnb2, Uba2, Cdk2ap1, Txn1, Actc1, Emp1, Rpl41,
Gnas, Ccna2, Kif20a, Ndufb8, Calm3, Maged1, S100a6, Morf4l1, H2az1, Rps6, Kdelr3, Anxa5, Twist2, H1f0, Igfbp4, Tpt1, H19, Hmgn1, Anapc5, Banf1, Tgfbi, Rbbp7, Rplp0, Aurkb, Rps27a,
H2ac6, Ubc, Ptma, Ran, Ptov1, Rnf26, Rplp1, Rpl37a, Tubb6, Wdr6, Prc1, Morf4l2, Hsp90aa1, Atp5mk, Kif22, Eef1a1, Cdk1, Fmo1, Srm, Rpl7a, Islr, Ltbp4, Rps16-ps2, Vkorc1, Fkbp9,
Marcks, Qdpr, Ppia, Fkbp1a, Calm2, Sparc, Atp5mj, Pcolce, Tpst1, Rpl34, Eng, Emp3, Rps3, Rsu1, Cfl1, Gdf10, Hoxd9, Mdk, Ddx39b, Pold2, Cd99, Hoxa11, Sod3, Ndp, Calu,
Rpl13, Srsf2, Top2a, Cnn1, Atp5if1, Aamp, Cyc1, Col5a1, Acta1, Rpl3, Nfic, Snrpb, Rarres2, Prkaca, Snrpg, Gps1, Rpl22l1, Hint1, Myh11, H1f10, Cdh5, Ifi27, Cdc20, Atp5f1c, Ssr3,
Serpinh1, Gm11847, Rps18-ps6, Cd63, Penk, Calm1, Gm4983, Aco2, Tubb3, Prdx4, Rpl13a, Anln, Actb, Rps3a1, Tcf19, Emd, Col15a1, Ccnd3, Trim28, Tuba1a, Tubb5, Nde1, Mylk, Hmgn2-ps1, Sfrp2,
Pknox1, Calb1, Anapc11, Mcm5, Rbp1, Cav1, Rps2, Gpc3, Tuba1b, Hsp90ab1, Racgap1, Tpm1
